# 6hr disulfiram

Organism: Rattus norvegicus
Source: Enrichr library TG GATES 2020
Set type: genes differentially expressed in rat or human cells and tissues after a compound
Resource: https://toxico.nibiohn.go.jp/english/

Genes (463):
Abcb1a Abhd13 Abhd15 Acer2 Acly Actn1 Adamts5 Adamts7 Adipor2 Aen Agl Aldh1b1 Aldoa Alpl Ankrd33b Anks4b Anp32a Apex1 Apobec1 Apol9a Aqp11 Por Arhgap6 Arhgef26 Arhgef37
Arl4a Arl8b Armc1 Asap2 Asf1a Asrgl1 Atat1 Atl2 Atosa Atp1b1 Atp2b2 Azin1 B4galnt1 Baiap2l1 Bbc3 Bcl6b Bet1l Bhlhe41 Bmf Bmp4 Bnip3 Bptf C11h21orf91 C1h11orf24 C5h1orf210
C5l1 Card10 Carhsp1 Cav2 Cc2d2a Ccar1 Ccdc28a Ccdc28b Ccdc86 Ccne1 Cdc37l1 Cebpz Cenpl Cep70 Cfap20 Cgn Chd7 Chic2 Chlsn Chn2 Chpf2 Ciapin1 Cited4 Cks1b Cldn25
Cmc1 Cnpl Coa7 Coq10b Ctdspl Ctps1 Cxcl12 Cyb561a3 Cyp1a1 Cyyr1 Dbp Dcaf13 Ddb2 Ddhd1 Ddx21 Dglucy Dhdds Dip2c Dipk2a Dnaaf9 Dnajc12 Edc3 Edem1 Eef1e1 Efna1
Efna5 Ehbp1 Eif1a Eif2b3 Eif4ebp3 Elapor1 Ell2 Elovl6 Erg28 Exoc8 Exosc1 Fahd1 Fam180a Fasn Fbxo27 Fbxo5 Fdft1 Fhl2 Fkbp5 Flvcr2 Fmo2 Fmo3 Fnip1 Foxa3 Foxo1
Fzr1 Gadd45a Gadd45b Gar1 Gcnt2 Gfra1 Glt1d1 GM28035 Gmps Gnai3 Gnb5 Gnl2 Got1 Gpam Gpat4 Gpatch4 Gpr146 Greb1l Gstp1 Gtpbp4 Gucd1 Gucy1b2 H6pd Hacl1 Hdc
Heatr1 Helq Helz2 Herpud1 Hes1 Higd1a Hivep1 Hmgcr Hmgcs1 Hnrnpa2b1 Hnrnpu Id1 Id4 Ier3 Ifgga2l1 Igip Igtp Il1rn Il6r Ildr2 Inhba Inpp5f Irak1bp1 Irf1 Irf2bp2
Irf6 IRGM1 Irgm2 Irs3 Itga6 Itpr1 Junb Kcnh1 Kcnj8 Kdsr Khdrbs3 Khnyn Klf10 Klf11 Klf12 Klf13 Klf9 Klhl21 Klhl25 Kmt2e Kti12 Lamc1 Lcmt2 Lcn2 Ldaf1
Lims2 LOC100910558 LOC100912093 LOC100912167 LOC102546432 LOC102546992 LOC102547700 LOC102554026 Lpin1 Lrat Lrp3 Lrrc28 Lrrfip1 Ltv1 Lysmd2 Lyst Maff Mafg Magi3 Mak16 Map7 Mapk9 Mbnl2 Mcm6 Mdm2
Mecom Mfsd2a Mid1ip1 Morc4 Mphosph10 Mrm3 Mrnip Mrpl47 Msmo1 Mt2 Mtss1 Mtx3 Myo1b Myorg N4bp2l1 Nacc2 Nampt Nav2 Nceh1 Ndst1 Ndufaf4 Nectin1 Nfat5 Nfe2l2 Nfil3
Nifk Nlk Nmd3 Nnmt Nol8 Nolc1 Nop56 Nopchap1 Npas2 Nr1d1 Nr1i2 Nrip1 Nudt4 Oaf Ogt Onecut2 Omd Osgin2 Otud6b P2ry2 Pabpn1 Pak1ip1 Pald1 Palmd Paqr9
Parp14 Pbk Pbsn Pbx2 Pcdh18 Pcdh20 Pced1b Pcsk9 Pdcd2l Pdgfrb Pdk4 Pdxp Pfkfb1 Phlda3 Pla2g12a Plagl2 Plcl2 Plekha5 Plxna2 Pnisr Pno1 Pnpla3 Polg2 Polr1e Polr1f
Ppan Ppargc1b Ppcs Ppfibp2 Ppl Ppp1r21 Ppp2r1b Pprc1 Pptc7 Prdm10 Preb Proser2 Prr5 Psmb8 Ptpn21 Ptprd Ptprf Pxylp1 Rab11fip5 Rab38 Rab40b Rabep1 Rad17 Rad52 Rapgef4
Rapgef5 Rb1 Rbm39 Rbm48 Rcan1 Rcbtb1 Rcbtb2 Rell1 Retreg1 Rfx7 Rgs3 Rhof Rhpn2 Riok2 Riox2 Rnf125 Rnmt Rpf2 Rprm Rrp12 Rrs1 Rsrp1 Rtn4rl2 S1pr1 S1pr2
Sdad1 Sdc4 Sds Sfxn5 Sgk1 Sgpl1 Sgsm2 Shisa3 Shld2 Siah2 Sik3 Slc10a2 Slc12a7 Slc16a10 Slc16a6 Slc17a3 Slc19a2 Slc1a4 Slc20a1 Slc25a15 Slc25a29 Slc25a32 Slc25a33 Slc30a1 Slc34a2
Slc35c2 Slc39a10 Slc41a3 Slc49a4 Slc5a3 Slfn3 Sltm Snx10 Socs2 Sox18 Sox6 Sphk2 Spring1 Spsb4 Srfbp1 Srsf4 Srxn1 St3gal1 St3gal6 Stambpl1 Stat3 Ston2 Stx2 Svil Syne1
Sys1 Taf4b Tars3 Tbc1d31 Tbc1d9 Tbl1x Tceal1 Tcf7l2 Tdo2 Tent2 Tent5a Tent5c Thbd Timm8a1 Timm9 Timp1 Tjp1 Tjp2 Tle1 Tm7sf2 Tmcc3 Tmem38b Tmem86a Tom1l2 Tp53i13
Tppp Tra2a Tram1 Trim36 Trmt6 Trmt61a Tsku Tsr1 Tubb2a Txnrd1 Ubash3b Ube2g2 Ube2h Usf3 Usp2 Utp25 Vasp Vgll4 Wasf1 Wasl Wdr12 Wdr43 Wee1 Wsb1 Xiap
Xk Zfand2a Zfhx4 Zfp213 Zfp354a Zfp593 Zfp612 Zfp622 Zfp655 Zfp703 ZFP750 Zfp770 Znrf2
